Zileuton_A-427
Homo sapiens, Harmonizome dataset Tahoe Therapeutics Tahoe 100M Perturbation Atlas

Zileuton perturbation in A-427 cell line (Tahoe Therapeutics)

Set type: drug perturbation
Association: gene-drug perturbation associations by differential expression of gene following drug perturbation
Measurement: gene expression by RNA-seq

Increased expression (100):
NLGN1, SEMA3A, HMGA2, RAB7A, SCD, SMURF2, EGR1, LRRTM4, EHBP1, VCL, TMSB10, ITGBL1, BCHE, POTEF, TGM2, SERPINB2, IMMP2L, PDE4D, NAV3, DLC1, RIMS2, PDGFC, DST, ADIPOR2, ACTG1,
NHSL1, GCG, ROBO2, NR5A2, EDARADD, VTI1A, MYPN, TM4SF1, PITPNC1, FSTL5, AKAP12, COMMD10, CSMD3, GNB1, MSRB3, PMEPA1, LOC102724023, RASAL2, CEP112, SRGAP1, COL5A2, CMIP, TPM4, MTAP, KCNQ5,
TENM3, SETX, KRT8, MTHFD2, RPL4, MAP1B, RCOR1, DOCK1, ANKUB1, RSU1, KIF18B, CUX1, ENO1, DIP2B, INTS6, MTHFD1L, NEBL, PHF14, TIMP2, TUBA1B, SPTSSA, SEMA3C, FAM110C, KSR2, KRR1,
ZNF804A, TMEM108, YAP1, CLIC1, SLC30A7, ASAP1, IARS1, FADS2, CITED2, HDAC9, TTC27, ATP9A, UBE2E2, AIG1, ERBB4, GATAD2A, PCNX4, CAMK1D, MSR1, P3H2, OSMR, NCAM2, KRT18, VCAN, LATS2

Decreased expression (100):
AREG, SLC2A3, HSP90B1, HSP90AB1, RPS2, NPM1, FXR1, KDM3A, VIM, HNRNPA2B1, ERRFI1, PCBP2, KIF5B, NIPBL, ITGB1, EIF1, MGAT4C, DCBLD2, TAF1D, XPO1, GAPDH, ZNF292, NAP1L1, STARD4, BIRC6,
CSNK1A1, RPS12, RPS6, HNRNPU, RBM39, WNK1, EIF4A2, PTMA, PRRC2C, EXOC6B, TXNRD1, RPS8, CPOX, CXADR, USP34, KMT2E, SQSTM1, PPP6R3, SPAG9, RPS3, CLTC, FTL, LUC7L3, FBXO11, OGA,
CCNL1, EDN1, RPL26, ATP11A, MED13L, ANXA1, KLHL24, GOLGA4, SETD5, RPL19, NCAPD2, ANKHD1, NEK7, PIK3CA, NFAT5, PNISR, RB1CC1, MATR3, PUM2, CALM2, RPL7, RRM2, KTN1, NCOR1, PJA2,
NUCKS1, KMT2C, CEP192, EGLN1, PRKCI, RPL38, GPBP1, SEPTIN7, CANX, PCM1, SPTBN1, DHX36, HSP90AA1, P4HA1, GFPT1, ARL6IP1, TPR, ROCK1, ARID4B, OSBPL8, RPL37A, PTGES3, AKAP9, TAF15, NCOA1
